# CPC008 HT29 6H-ncgc00182362-01-10.0

Organism: Homo sapiens
Source: Enrichr library LINCS L1000 Chem Pert
Set type: genes differentially expressed after treatment with a drug or compound
Resource: https://clue.io/

Up-regulated or higher (99):
ABAT, ABCA1, ACTG1, ACTL6B, ADCY2, ADH5, ADM, AGRN, ALDH3A1, ALDOB, AMZ2, ANKRD12, ANP32A, AP1M2, APBB2, APEH, APOE, ARHGAP28, ART1, ASB4, ASRGL1, ASXL2, ATG9A, ATP6V1E1, B3GALT1,
BCAT2, BCKDK, BCLAF1, BGN, BMP7, BNC2, BSPRY, C11ORF48, C5, CAPZA2, CAPZB, CCHCR1, CCL25, CCR9, CD6, CD81, CDC40, CDHR1, CENPM, CEP76, CGGBP1, CLN3, CMKLR1, CTBS, DICER1,
DNAI2, ELK4, EML3, EP300, EPHA3, ERGIC3, ERLIN1, ESR1, FAM149B1, FBXL12, FDFT1, FN1, FOXC2, GABRB3, GAS2, GDI2, GPC1, GPR22, HADHA, HEBP1, HEMK1, HLF, HLTF, HNF4G, HOMER2,
HSP90B1, HSPH1, IGHM, JPT2, KLK10, LYRM1, MAOB, MELK, NREP, PHGDH, PMM2, POLD4, POLG2, PTK2B, RAC2, RBMX, RITA1, SH3BP5, SMC1A, SORBS3, SZRD1, TCERG1, TSPAN3, ZNF586

Down-regulated or lower (73):
HTR3A ADK ID4 CXCR5 BCAR3 ALDH9A1 COPS8 DNAJC6 INTS9 PSMD10 PPP6R1 CLEC1B OTOF ECPAS PLCB3 EYA2 AURKA PIGF CFLAR AJAP1 ZNF821 NRIP3 BRD4 PRDX3 KAZN
ALDOA ZFAND5 IQCH CTTN TALDO1 PNLIPRP2 DSN1 PPID DYRK1B RECK TP53BP1 L1CAM TM4SF1 TAX1BP1 ZNF83 PPP2R5B HUNK DCAF11 ANAPC5 NUS1P3 COL4A3 GABBR2 NRIP2 CLCN7 LIG3
LOX COPS7B YRDC SMYD3 ADCY9 PPP2R5D ATP2A3 ZWILCH CRYZ CAPN9 DAPK1 CXCR4 HBS1L PTPN13 ARL6IP4 KIAA0319L GUCY1B2 MAPKAPK2 MRM1 NRP1 LAMP2 TANC2 RTN3
